Organism: Rattus norvegicus
Source: Enrichr library DrugMatrix
Set type: genes differentially expressed in rat or human cells and tissues after a compound
Resource: https://ntp.niehs.nih.gov/drugmatrix/

Up-regulated or higher (362):
Uqcrh Fam162a Mrpl27 Slc16a1 Camk1 Plk2 Slc25a20 Khdc4 Vegfa Rpl39 Slain2 Chordc1 U2surp-ps1 Bag6 Exosc4 Vegfb Rpl12 Grpel1 Tpt1 Calm2 Rpsa Lamb1 Clic5 Fkbp1a Slc35f5
Msl3 Dnajc15 Cav1 Hspe1 Tfrc Nme2 Adamts1 Rrm1 Baz1b Myadm Cdk1 Psme4 Klf4 Reck Lrpprc Anxa5 LOC100910973 Junb Rps11 Inha Egr1 Psmb3 Mgp Akt2 Rpl32
Psma4 Xirp1 Lama4 Bckdhb Mdh1 Rhoa Tlnrd1 Mtus1 Lcp1 Atp6v0e2 Rpl10a Dars1 Cs Srsf5 Cabcoco1 Uqcc2 Ndufa10l1 Mpst Rab5if Ldhal1 Ccdc80 Ppp1r12c Gclm Ywhah Dynll1
Prdx1 Csrp1 Arl2bp Raly Acads Slc25a3 Luc7l2 Oaf Tpm1 Polr2f Plaat3 Igfbp5 Ilk Scn7a Tmem14c Cops6 Chrac1 Cebpd Rpl6 Sod1 Srsf11 Cox6a2 Chchd3 Timm13 Park7
Lamtor2 Rps10 Prdx2 Cox7a2l Decr1 Gadd45gip1 Hnrnpk Tceal8 Hadh HIAT1 Adprhl1 LOC685548 Cfl1 Hrc Copb2 Rnpep Hdac5 Atp1b1 Tgm2 Id3 Plpp7 Eif3h Manf Sparc Aldh6a1
Fmc1 Arf5 Dnlz Scn1b Jun Acta1 Rtn1 Npm1 Rhoc Cdv3l1 Atp5f1a Cox8b Abra Ndufb5 Penk Ran Cops9 Ttn Ckm Atp5mf Prkra Ndufb7 Atp5f1d Trak1 Rps19
Tbca Ppp2ca Psme2 Wdr13 Nr0b2 Timm10 Tfam Zfp36 Idh3g Ldhb Stmn1 Enpep Nudt4 Cox5a Ndufa3 Fitm1 Arrb2 Mavs Ccng1 Ankrd10 Rps8 Phlda3 Tmed2 Itgb1bp2 Psmd2
Inpp5a Adgre5 Guk1 Rps5 Rrad Mfn2 Tarbp2 Dusp11 Rbm39 Fahd2a Tmem134 Hspa8 Ackr3 Id1 Txnip Casq2 Esam Nfib Dcn Psmb7 Dnaaf9 Trir Fbxw5 Bola3 Tubb4b
Use1 Fabp4 Ndufa5 Bzw2 Chtopl1 Cox7b Crat Serbp1 Wsb2 Cycs Hacd1 Phlda1 Ndufb8 Sub1 Cavin2 Lgals1 Rsl1d1 Nnt Cox17 Hmgn1 Snrpel1 Cuta Rpl35a Tie1 Ndufs6
Trim35 Cldnd1 Snrpb Htra3 Etfb Mrps30 Lamb2 Kank1 Dyrk2 Ppif Retreg1 Ndufb10 Mmp15 Psmd3 Cdadc1 Ehd1 Afg3l2 Rnh1 Phospho1 Zfp36l1 Nptn Rps20 Fxr2 Cnot10 Bsg
Ehd2 Pfdn2 S100a9 Selenom Rfx7 Rgs2 Col4a1 Csrp3 Alas1 Spop Tgoln2 Hnrnpf Mxd4 Gja1 Ccdc47 Btg2 Cr1l Nedd8 Hspb7 Ctnnal1 Col2a1 Sdcbp Pdcd6 Eif4a1 Tubb5
Map4k2 Ubr5 Acyp1 Ier2 Fam111a Pdk1 Myl3 Edf1 LOC100910558 Irf7 Xpo1 Rps6 Acat1 Fblim1 Cox10 Dctpp1 Spag9 Tspan12 Pkdcc Pofut2 Fos Hspb8 Mybpc3 Flna Arhgap21
Efr3a Golga7 Rack1 Plac8 Pdlim1 Tagln2 Tmem65 Myh9 Serpinh1 Cnn3 Dstn Eif4g2 Prkar1a Cope Depp1 Fgf9 Ccn2 Atf3 Isca1 Rps3a Anapc5 Ucp2 Rps17 Acta2 Arl8b
Tuba1b Pnrc1 Rab11a Ccdc141 Churc1 Cd74 Me3 Ppp1cc Sdf4 G0s2 Coq3 Kdelr2 Ap2m1 Vim Mif Hcfc1r1 Alox15 Sik1 Ybx1 Tppp3 Rps15 Tsc22d1 Nudt7 Rnasek Dennd5a
Vdac2 Qki Ndufv2 Ccl6 Fh Hspa5 Atp5f1c Mrpl18 Ifrd1 Kdelr1 Tmed9 Pnrc2

Down-regulated or lower (238):
Abhd18, Abtb2, Acaa2, Acad8, Acadvl, Actn2, Adora3, Adra1b, Ahdc1, Aifm1, Akap4, Aldh3a2, Alpk3, Apoo, Araf, Asic3, Atp5mc1, Atp5mc2, Atp5mc3, Atp5pb, Atp5po, Atp6v1c1, Baat, Babam2, Bach1,
Bag3, Baiap2, Banf1, Bhlhe41, Bpnt1, Btbd1, C1qbp, Ca14, Camk2g, Capn15, Cavin1, Cavin3, Ccnd2, Cd63, Cdc42, Cdk11bl1, Chst10, Ciao2b, Cisd1, Clcn1, Clu, Coa5, Col5a3, Cops4, Cox14,
Cpd, Cpt1b, Csde1, Cul3, Cxcl11, Dapk1, Ddx6, Dennd4b, Diaph1, Dlat, Dlc1, Dnaja2, Dnpep, Dock9, Dram2, Dsp, Dusp2, Dusp7, Dynlt3, Echdc2, Echs1, Eef1b2, Ehd4, Eln, Emc2,
Emc6, Faap24, Fam174a, Fcf1, Fech, Fhl1, Foxa3, Fth1, Gadd45a, Gatad2b, Gbe1, Gda, Gfm1, Ghdc, Gldc, Glod5, Glul, Gpc1, Gpx3, Gsta2, Gstp1, Gypc, Hadhb, Hbs1l, Hhatl,
Hip1, Hmga2, Hmgn3, Hrg, Hspb6, Iars1, Ibsp, Iftap, Immt, Inhbe, Isg20l1, Itm2c, Ivns1abp, Kansl2, Kcnt1, Kgd4, Klf9, Kmt2b, Lage3, Ldb3, Ldha, Lman1, Lmod2, LOC100125365, LOC690109,
Ltbp4, Mag, Map2k5, Mbd3, Med1, Mgat3, Mlip, Mllt6, Mmp2, Mrfap1, Mrpl17, Mrpl28, Mrps5, Mrps7, Mypn, Napa, Ndufb11, Nedd4, Nexn, Nipsnap1, Nlgn2, Nptxr, P4hb, Pabir1, Pacc1,
Papss1, Paqr6, Pcca, Pcmtd2, Pcsk7, Pecr, Perp, Pfdn1, Phb2, Pitpnb, Pkig, Pklr, Pkp2, Pla2g5, Plec, Plpp3, Pnpla2, Podxl, Poglut3, Popdc2, Ppp1r18, Ppp1r3c, Ppp4r3a, Prpf6, Prpsap2,
Psmc1, Psme1, Pts, Puf60, Rab28, Rai14, Rangrf, Rbm8a, Rbpms2, Rere, Rnase4, Rnf10, Rpl10, Rpl23, Rps6kb1, Rrp7a, S100a16, S100b, Sars1, Scn4a, Sdhb, Sdhd, Sert1, Sesn1, Sf3b2,
Sh3bgr, Slc25a4, Slc45a4, Slc6a18, Sln, Smad5, Sms, Snw1, Sorbs1, Sptbn1, Src, Stat3, Suclg1, Dst, Tacr1, Tcea3, Tcf4, Tcp11l2, Thada, Timm17a, Tmem147, Tmem50b, Tnf, Tnni3, Tns1,
Tpm2, Trim63, Trim72, Tsc22d4, Tspan3, Ube2b, Ube2z, Ubl3, Usp2, Vps51, Ybx3, Ywhag, Zeb1

Gene list: Diphenhydramine-10.9 mg/kg in Water-Rat-Heart-3d
